Cell-essential genes in NCI-H226
Homo sapiens, BioGRID ORCS

Genes with a Scaled Bayesian Factor (BF) greater than 0 were identified as fitness genes (hits) for this cell line in this CRISPR screen. The modified BAGEL analysis computed gene-level BFs by the sgRNAs by averaging them instead of summing them. A 5% FDR threshold was used.

Cells: NCI-H226 (Non-Small Cell Lung Cancer Cell Line)
Setup: Timecourse, 14 Days
Phenotype: cell proliferation
Library: Human CRISPR Library v.1.1 (CRISPRn, knockout, Cas9)
Format: Pool, negative selection
Genes scored: 17995
Analysis: BAGEL
Hit criterion: Score.1 (Bayes Factor) > 0.0
Study: Behan FM (2019), PMID 30971826

Hits (927):
VCP THOC2 SRSF3 SNRPE SNRPD3 SMU1 SF3B3 SF3A3 RPL7 RPL37A RPL34 RPL30 RPL3 RPL21 RPL18A RPL15 RGPD6 RAN PSMA3 PRPF38A POLR2B POLR2A NPIPA5 SNU13 HMGCS1
H2BC15 PLK1 SF3B5 CDC27 SRP54 RPL10A ADAR XAB2 RRM1 SNRPF GTPBP4 PCNA SNRPD1 ABCE1 UBE2I PSMA6 GSPT1 MFAP1 RPS11 RPS19 H2BC7 PSMB4 PHF5A CDC45 CDT1
SF3B6 BCL2L2-PABPN1 RPL6 PPIL2 DARS1 GINS1 NOP58 RPS20 CSE1L RPS7 ORC6 RPL13 AQR NUTF2 DHDDS PSMD11 RPL17 PSMA1 ATP6V0D1 RPL36 RRN3 RPL27A PSMC6 SNRPA1 GTF2E2
SNRPG RBM17 UBIAD1 RBM39 KIN EIF4A3 WEE1 KNL1 GNL3 KIF11 PUF60 CDK1 RPL23 RPL31 SNAP23 AARS1 WDR33 PSMB2 POLR2C CWC22 AURKB SMC6 SCAP YJU2 RPS12
RPS21 VPS28 RPL19 LCE1E POLD1 FBXO5 DTL MED30 SRSF1 RPS23 SAP30BP DONSON COPB2 SF1 NOP56 RPS18 RPS3 CRNKL1 MAD2L1 RPS5 SUPT16H COPB1 EIF3A UBL5 HMGCR
RRM2 SNRPB NKAP XPO1 PSMB3 ATP6V0C CCNA2 CHMP2A TBC1D3F RPL11 UBA52 NIP7 PAFAH1B1 CCT6A H2BC3 BUD31 MAK16 UFD1 SDE2 USP1 PSMA2 CDC7 NAPA DDX56 RPS15A
WDR43 SDAD1 RPL8 TOP1 RNF4 KARS1 HNRNPK KAT8 H3C13 CDC5L PLGLB2 SLU7 SNW1 MED28 MED6 CKAP5 ESS2 GTF2B POLR3A ARIH1 RPS15 MAT2A HINFP ISCU SCD
PSMD6 RSL24D1 RPS28 POLR3B POMP SEC61A1 EXOSC6 RPS8 PSMC3 POLR2F TERF1 RPL5 RBX1 U2AF1 RNF113A ATP6V1B2 H3C14 RPL18 RPL13A ACTR10 COPA SRSF7 PSMA7 ATP6V1C1 TOPBP1
CDC123 SNRPB2 EXOSC9 RPA1 HEATR1 SF3A1 SNRPD2 CDK11A MDN1 H2BC9 ECD SYF2 DDX5 MED11 PSMC4 EMC7 HCFC1 ANAPC1 RPS24 RSL1D1 EIF2B2 RBMX TICRR CENPE RPS16
IGBP1 NUF2 IK POLR1F PSMB7 SRSF2 TRAPPC8 SBDS GPKOW PHGR1 RPL4 NUP160 GABPA SF3A2 BIRC5 SMC4 LCE1A ATP6V1A ERH CHAF1B TBC1D10B RPL14 INTS11 WDR12 SREBF1
BET1 RPS4X COPZ1 SBNO1 TAF1 POLR2G RPL38 PSMC1 DHX8 CTDP1 NSMCE2 RPSA PRPF18 NSF MED14 EIF3D SF3B4 RPL32 RPF2 RBM22 MCM3AP NOP14 MED17 RPS9 DDB1
EFTUD2 RRP1 SON PSMA5 POTEI ATP6V1E1 DHX15 SSU72 PRELID1 CACTIN NUS1 COPE RPL23A BYSL TUT1 RPS13 BUD23 DEFB4A NVL EXOSC2 CDC20 SLC9B1 ZNG1C DDX18 KRTAP9-4
NUP93 POLR2D RPS25 SF3B1 RAD21 NARS1 PPP1CB RPLP0 HSPE1 DDX54 EEF1A1 SPC24 SEC61G TUBA1C TAF12 GBF1 C19orf53 ACSL4 RPL24 UBB RPL35 RPS6 MIX23 ETF1 POLE2
RNPS1 RPL27 SRP19 PRPF8 ITGB5 RPL7L1 RPL12 EIF4E RPL7A SKA1 RBM25 EIF3B CDC73 ESPL1 CLP1 MED31 SMC5 U2AF2 HAPSTR1 H2AC14 LSM3 COPS8 KIF23 TFIP11 PSMD3
OGT EIF2S1 PSMD14 SPC25 NAPG TARS1 U2SURP SFPQ TSG101 ATP6V1G1 POLR2L EIF2S3 DEFB103A KRTAP5-10 ACTL6A WDR75 NCBP2 ATP6V1D USP39 LSM4 EIF3F RPA2 POLR2H PSMC2 AAMP
PPP1R10 POLE PRIM1 SKP2 USPL1 SUCLA2 CIAO3 PSMA4 LSM2 DHX16 EIF3CL LAS1L MTREX ITGAV KRTAP9-2 CHAF1A GOT2 NUP62 NUP98 TCP1 FAM86B1 UBE2D3 HNRNPC WDR70 ZBTB35
FCF1 COX20 MIS18BP1 CCT4 GOSR2 ATP2A2 DHFR2 RUVBL2 ANAPC2 PRAMEF6 RTF1 MCM10 PES1 VARS1 MED22 NCAPD2 HNRNPL CENPW H2BC4 RHOQ EXOSC4 CCT8 NSMCE4A SAP18 EXOSC3
EPRS1 RACGAP1 POLR2E PRPF4 SF3B2 ZNF830 PPP1R11 CDC40 CENPN GRB2 COX19 LARS1 GNL3L BRIX1 FIP1L1 EIF3I EEF1B2 ECT2 TOP2A NUDC NSA2 RNF20 CDK2 POLR3F FAM32A
GMPS KLHL41 NUBP1 SARS1 DNM2 TSR2 ZBTB17 DDX47 ISY1 BANF1 VPS41 CCT7 SART3 RRS1 RPA3 RPL35A ARPC3 ZCCHC9 RAD51 CHEK1 DDX10 GINS4 H2AC16 RBMX2 EIF3E
SMNDC1 SNRNP200 PLRG1 RPE ZNF593 ISY1-RAB43 ESCO2 NDC80 PSMD7 PCF11 HSPA5 SPOUT1 PPP4C ZNF335 MDM2 SUPT6H TINF2 MPHOSPH6 RPS27A IFNA4 FKBP1A WDR82 UBE2L3 NPLOC4 VDAC1
RB1CC1 SS18L2 CENPC VCY MED7 DUT POTEG MTBP YAP1 EEF2 SMG1 PSMD2 INTS9 XRN2 ATF4 KLF16 AKIRIN2 SUPT5H PHB1 NAA50 CDC6 RANGAP1 PSMD13 UBTF CCNK
GABPB1 RPL37 EIF3C LUC7L3 PGAM4 KRTAP4-11 RPL36A KPNB1 RIOK2 NOP16 GOLGA6A HAUS1 GINS2 ARCN1 CIAPIN1 POP4 NOL8 WDR36 PLA2G10 729574 NSL1 HUWE1 BRF2 MZT1 DHX38
RFC1 UBA1 PAM16 YKT6 PEX13 RRP15 CCT3 NSMCE3 CHERP UGT1A5 USP10 ZNF431 EXOSC8 CDK9 NCAPH2 NOPCHAP1 WDR3 LSM7 PMPCB LCE1F DSN1 TBL3 PTBP1 NUP58 TRAPPC13
RGS13 COPS5 CDC23 PHB2 LCE2C DBR1 PDCD11 BOP1 EIF3M KRTAP4-2 LCE2A DNTTIP2 RBBP8 NPAT DKC1 ESF1 TIMM23 ZBTB11 NUP133 PSMD1 KIF4A DTYMK LCE3D RRP7A KANSL2
SYMPK SENP6 MPHOSPH10 EIF6 NUP214 LSM6 SGO1 RPLP1 RPS19BP1 INTS8 MBTPS1 SMC1A ADSS2 GGTLC2 RPP38 PWP2 COPS4 KIF20A XRCC6 EMC2 RPL22 FARSA FARSB PAIP1 SPDL1
NOL12 ANAPC11 CRKL NOP9 IMP3 SURF6 PNO1 MED4 SLC25A40 ZNG1A SCFD1 PAICS PHAX THAP5 TNPO3 FGFR1 MED27 CUL3 SLC4A7 PRPF19 PSMB5 AP3S1 APIP SVBP DDX24
TPR WDR46 ELOB KCMF1 KRTAP5-6 WDR48 KRTAP5-7 UPF1 RRP9 UTP11 BARD1 IQCB1 SGCD ALG11 H2AC17 AK6 HTATSF1 TAF6 CMTR1 NFS1 CEP192 BRD4 QARS1 AKR1B15 SLC39A7
ATP6V1H CDC16 PPWD1 PKMYT1 ATP6V1F RPF1 RCL1 PCBP1 PDAP1 POP1 TRMT112 ZNF320 GINS3 PSMB1 INCENP NRDE2 NCKAP5L EIF2B4 UBAP1 CPSF3 AHCYL1 IARS1 CLTC NUFIP1 CHMP6
PPP2CA NFYC HNRNPH1 NUP205 COPS2 ALYREF NUDT21 AHCTF1 SNAPC1 CENPM NRF1 H2AC15 RCOR1 SRCAP HSF2 NAT10 VPS18 PPP1R12A SMC2 POLR3E IFITM3 KANSL3 RALBP1 TUBB POLA2
BRF1 NEDD1 DNAJC17 UQCR11 NOLC1 TMEM41A TMEM183A MIS12 TONSL POLD3 EIF2S2 AURKA ORC1 ARL1 ANKLE2 UTP4 MED20 TFDP1 OTOP1 UTP6 PCMTD1 EXOSC5 ADH5 CCND1 UBAP2L
RAB7A SRRT NEDD8 COPG1 NUP153 SLBP BAZ1B POLA1 YPEL5 NIFK SUGT1 NUDT4 MED29 SNAPC3 PRPF40A SMARCA5 VPS16 RNGTT LTF ZDHHC18 YTHDC1 CTCF BUB1B FBL BCCIP
NDUFB3 UTP25 MED10 TUBA1B RPS2 CHMP4B BUB3 PRC1 RIOK1 TM2D2 RPAP1 ACTR2 UEVLD PPP2R3C NCBP1 DBF4 FSAF1 HMGB3 YBX1 MED21 HSPA9 MBTPS2 NOL9 SRP68 DENR
MYC PRPF38B CA5A POP7 GNL2 LSM5 MAGED4B NUCLEOLIN CSNK1A1 FECH LCE2D NHP2 ANKMY2 CCDC59 TRAPPC3 MRTO4 CIMIP1 GPN1 SCAF1 NOC2L PSMD4 DNAJC8 YRDC REV3L FRG2C
TMSB15A MED26 EAF1 ALDH9A1 NPM1 MMGT1 RBM7 METAP1 ARF4 CEPT1 BNIP3 DCTN6 CYB5R4 UBA2 MT1E SLC35B1 VPS37A CTAGE9 BTBD7 RIC1 SRP9 SKP1 CNOT7 CARM1 SKA2
PCNP ANAPC4 TRAPPC11 HIGD1A XRCC5 CPSF2 KANSL1 INTS2 RTF2 DEFB106B USP17L5 MIXL1 WAC ATP6AP1 SNRNP70 MAPK1IP1L USP7 PLK4 TAF4B POM121C DDX55 MCM7 ATG9A TSC2 RMP64
ANAPC10 MYSM1 DAZL ELP4 SEC16A DYNC1I2 ATG13 GTF2IRD2B RNF212B TOMM40 HAUS3 INTS4 SLC25A41 ATP5MJ BUB1 HDGFL2 PISD BZW1 OLA1 ELL RARS1 CHD2 EFHD2 CTDNEP1 POLR1A
THOC3 SLC25A5 KRTAP19-6 POLR1E RAD18 TGS1 RBBP4 CCDC9 DEFB129 EIF2B3 GGTLC1 ELOC RAC1 SNAPC4 BRD8 RBBP6 INTS7 TCOF1 SRSF11 BANP ZNF175 SPANXN2 CCNL1 NOL6 EIF4A1
DHX37 PIGY
